Organism: Homo sapiens
Source: Harmonizome dataset CMAP Signatures of Differentially Expressed Genes for Small Molecules
Set type: small molecule perturbation
Association: gene-small molecule associations by differential expression of gene following small molecule perturbation
Measurement: gene expression by microarray

Increased expression (99):
AAMDC, ADAMTS7, ADORA1, AKAP8L, ALDOB, ALPL, AMACR, ASIC1, ATP10B, ATP2B3, AZGP1, BAZ1B, BAZ2A, BMP2, C8A, CCDC82, CELF2, COL1A1, CRP, CSF1, CSN3, CYP2C9, DKFZP434C153, DNAH17, DSG1,
EPM2A, EXOSC2, F12, FCN1, FGL1, FRZB, GABBR2, HIPK2, HOXB2, HOXB5, HPGD, HRH1, ICOS, IL1B, KCNMA1, KLHL23, KLRF1, KRTAP9-9, LAMA2, LCP2, LOC79999, LPIN1, LRRTM4, MC5R, MCAM,
MDM2, MYH14, MYL3, NECAB2, NFKBIL1, NXF2, PCDHGA10, PGLYRP1, PLEKHO2, PLK3, PLSCR3, PNMA8A, PPARD, PPP2CB, PRDM12, PRDM14, PRKCB, PSG11, PTGDS, QTGAL, RGS1, RIMS2, RORC, S100A1, SFTPD,
SIRPB1, SLC30A10, SLC7A2, SLCO4C1, SOX21, SOX30, SP100, SPOCK3, SRSF5, STS, SYN2, TAL1, TBC1D19, TCF4, TECTA, TLX2, TNXB, TRD, TRPV4, TSSK2, TUBA4B, UTS2, ZFP36L1, ZNF76

Decreased expression (97):
ABCC2 ABHD18 ACAD10 ADGRG2 APBB3 ARHGEF16 ARHGEF26 ARNT2 ASPSCR1 ATP13A2 BAG4 BAHCC1 BAX BCL11B BCORL1 BTF3P12 C2orf68 CA11 CCDC85C CCP110 CEBPA CFAP44 CGA CGREF1 CHKB
CRABP1 CTAGE9 DDX6 DEAF1 DGAT1 DGKD DUSP2 DUSP8 FCHO1 FOXRED2 FURIN GBP2 GINS4 GTF2A1 GUSBP3 HERC6 HGSNAT HIRA KAT2A KCTD15 KLK6 KRT8P12 LAIR2 LRRC20 LRRC37A3
MAP9 MBTD1 MUL1 NT5DC3 OGFRL1 OLFML2A PC PCOTH PDP1 PIP5K1A PIP5K1C PITX2 PLEKHB1 POLE PRSS16 PTPRU REM1 RIPK1 RPL13P5 S100A9 SERPINE2 SFMBT1 SKA1 SLC12A5 SLC25A23
SLC31A2 SLC46A3 SLC4A8 SP140L SUPT3H SUV39H2 TASL TBX19 TEP1 TIMM50 TNKS2 TRAIP TRMU VPS39 VWA1 ZFHX3 ZNF141 ZNF250 ZNF324 ZNF408 ZNF652 ZNF787

Set: ketoconazole-5685
